Comparative Neuroblastoma Confrontation Microenvironment GSE91377 1
Homo sapiens, Enrichr library RNAseq Automatic GEO Signatures Human

Study: GSE91377
Set type: genes differentially expressed between conditions of a GEO RNA-seq study

Up-regulated or higher (250):
RP11-1348G14.1, KLLN, NUS1P4, SETP22, TPT1P6, KRT17, PPP3R1, IPO8P1, FOXP2, UBBP2, NMRK2, TRPS1, FOXP1, ERH, RP11-846F4.6, EIF4EP1, MYL1, OLA1P1, TENM2, TUBA4A, RPL36AP33, TNPO1P1, H3C14, MAP2K4P1, RBFOX1,
ACTG1P14, DMD, TBL1Y, MKRN4P, MECOM, RPS7P5, RPSAP48, ANP32CP, POU2F1, MAF, UBBP1, GFRA3, FAR1P1, RP11-400K9.2, LRRN1, LRRTM4, GLI3, CNOT7P2, HMGA2, ATP5F1AP7, ACTA2, KIAA0232, YAP1, BICRAL, ZFP36L2,
HSPD1P6, CNGB1, NAP1L2, CCND2, RP11-692C23.1, RPSAP40, RTN1, PPIAP30, FOXN3P1, CNTNAP5, RPL7AP8, RBMXP4, TUBB4A, RP11-325O24.5, AC139143.2, NPM1P40, OAZ2, NHLH2, CDH7, HNRNPA3P3, MORF4, RPL7AP38, RP11-606P2.1, RP11-629F19.1, KIF4B,
PFN2, SALL1, UTRN, AC004941.5, RPL30P3, HNRNPA3, NF1P9, AC093106.4, ACTG1P16, BTBD9, GPM6A, STMN1P1, ACTBP8, HSPA8P5, BTF3L4P4, MTCO1P22, RP11-760D2.7, RP11-81H14.3, ACTC1, ITPR3, TUBA3C, YWHAE, CDK14, EEF1A1P24, SERINC5,
TUBA3E, UBBP5, HSPA8P7, CTC-512J14.7, ACTR3P3, ACTBP11, RP11-136C24.1, MARCKS, YBX3, AC099535.4, MSR1, HOXA9, FLI1, FLRT3, SALL3, RP5-1174J21.2, PAN3, ATP5MC1P5, ACTG1P15, TRA2A, ATP1A1, RP11-264F23.1, FGFR2, RP11-941H19.2, BRD7P5,
UBE2G1, UBA52P5, AGGF1P8, ACTA1, H3-5, YWHAEP5, ACTBL2, RP11-34E5.4, ZEB2, PAK3, CCN2, NR2F2, SEPTIN7P6, TIMP3, TNFRSF13C, RP11-665C16.9, SOX6, TUBB8P9, RP11-483K5.2, RUNX1T1, RPL3P9, SHH, DDX3P3, PCBD1, ACTBP7,
NOVA1, AC092933.4, ACTG1P9, USP32P3, TNNC1, CALM2P1, TNRC6B, GAPDHP58, UBA52P6, FGFR3, GBP1P1, AC105402.2, RP1-136J15.5, SELENOW, EMX2, CTNND2, SMOC1, TMSB4X, RP11-432M8.17, NUTF2P6, BHMT, PDGFA, ACTG2, PTENP1, PLEKHA3,
H3C1, H3C15, SEMA3D, MEF2C, RP11-553P9.1, MYH2, H3C10, EIF1AY, RBM24, H2BP1, TUBB4AP1, CTA-215D11.4, RPL17P3, EBF3, EPHA3, CELF2, HSPA8P8, AC004453.8, PLAG1, ACTG1P21, FAM135B, COL2A1, RPS11P5, ZFHX4, ACTG1P10,
PPP3R2, H3-4, MTCL2, RPS15AP25, AC068491.3, MEMO1P3, SLC4A1, FIGN, ST13P19, PRKAR1AP1, CDC42P6, ARF4P1, RPL21P44, EIF3LP3, H2BC6, UBE2L2, SOX11, RP11-278C7.1, RFX3, CTB-47B8.1, KIAA0825, H2BC13, BACH2, TSPAN5, GPC4,
H3C7, TMEM47, NKAIN4, RP11-44N17.1, HMGB3P22, SEPTIN7P8, H2BC27P, ZNF521, CDV3P1, RP11-113I24.1, H4C1, WTAP, KDM6A, DPPA4, RP5-836E8.1, BTG1, QKI, ERG, RP11-137D19.1, KHDRBS2, RPL30P4, SETP14, RANP6, RAB11B, SNRPFP1

Down-regulated or lower (250):
ABAT, AC013264.1, AC084219.2, ADGRA2, AGK, AGTPBP1, AHNAK2, AKT1, AMPD3, ANKRA2, ANO6, ARHGEF25, ARHGEF28, ARHGEF40, ARHGEF9, BCL2, BDKRB2, BIRC2, BIRC3, BOK, BRIP1, BSCL2, BZW1P2, C14orf132, C1orf21,
C1orf56, CALD1, CBR4, CCDC74B, CCL2, CCNB1IP1, CCNH, CDC42SE1, CHD3, CHPF2, CNTFR, COG6, COL22A1, COL24A1, COL6A5, COL6A6, CRISPLD2, CRLS1, CTD-2021K4.1, CXXC5, DCUN1D2, DDN, DDX25, DEMA1, DENND10,
DKK1, DOK4, DQX1, DUSP1, DUSP12, DZIP3, EDC4, EGFR, EGR1, EIF2D, ELF3, EML5, ENO3, EXT1, FAM167A, FAM174A, FGF14, FHL1, FLNA, FNDC4, FOS, FOSB, FSD1L, FTSJ1, FYRD1,
GATA2, GPR155, GRINA, GRK3, GTF3C5, GULP1, HES1, HGS, HPCAL4, HR, IBTK, ICAM1, ID1, ID3, IFRD1, IFT81, IRAK1, ISOC1, ITGA1, ITGA5, JUN, JUNB, KATNBL1, KCNH2, KIF26A,
KLF10, KLF13, LARP7, LGR5, LRRN4, MAPDA, MAPKAPK2, MEIS3, MFAP3L, MFAP4, MICU3, MINDY3, MMD, MREG, MRFAP1L1, MTRR, MTURN, MXI1, MYCN, NACC2, NAPB, NDRG2, NDUFAF5, NFE2L2, NFKBIA,
NFKBIZ, NHSL2, NOMO3, NOTUM, NR2F6, NSG2, NT5C3A, ORMDL1, PARM1, PCGF1, PCGF6, PDE8B, PFKFB2, PGP, PHC1P1, PHOX2A, PLCB3, PLEC, PLPP4, PLTP, PLXNA4, PNPT1, PNRC1, POP1, PORCN,
PPARG, PPP1R13B, PPP1R15A, PRMT3, PRRX2, PRSS12, PTGER2, PTPRR, PUS7, RALGDS, RAP1GAP2, RBBP9, RBM3, RET, RFX5, RGS4, RHOQ, RP11-244H3.4, RP11-55K22.2, RPS6KA2, SCMH1, SETD3, SHC1, SHD, SKIC3,
SLC18A1, SLC25A32, SLC25A43, SLC2A6, SLC36A4, SLC4A2, SLC5A5, SLC6A17, SLC6A2, SLC6A6, SLC6A8, SLC6A9, SLC7A11, SLC7A14, SLC7A6, SLC9D1, SLIT3, SMYD2, SNAI1, SNHG32, SNX4, SOSTDC1, SPARC, SPATA18, SPIRE1,
SSTR2, ST3GAL1, ST3GAL4, ST6GALNAC5, STAC, STARD4, STAT6, STMN3, STRA6, STX2, STXBP5, SULF2, TAC3, TBX2, TBX3, TFRC, THAP4, THSD4, THY1, TLE3, TLX2, TMEM215, TMEM69, TMX3, TNF,
TPBG, TRIM24, TRNT1, TRO, UBA3, UNC5B, UPF3A, VCAM1, VPS54, WARS1, WDR35, WWC1, XBP1, XPA, ZBED5, ZC3H12A, ZCCHC24, ZDHHC2, ZFAND1, ZFP91, ZNF33B, ZNF354A, ZNF655, ZNF804A, ZYX
